Set: CPC002 HCC515 24H-u-0126-10.0
Species: Homo sapiens
Database: Enrichr library LINCS L1000 Chem Pert
Set type: genes differentially expressed after treatment with a drug or compound
Resource: https://clue.io/

Up-regulated or higher (119):
HEXB, AMDHD2, CHD5, NFIB, DTL, DNAJA2, NOC2L, DSP, GJD2, XBP1, IL16, WASHC3, KCND3, ABCA1, ATP2B1, CGREF1, DYNC1LI2, AMACR, ASAP2, RPA1, CARD8, AMZ2, BCL7A, WIPF2, EDEM3,
EI24, ADRA2B, NOL3, CPS1, CNPPD1, CACNB2, ADRA2A, RIPOR1, AFF1, CA3, DERA, MARS1, CCL18, WWC2, PTK2B, ATP6V0E1, GNL3L, CRB1, CFLAR, TAF1D, AKT3, CLDND1, AKAP13, TENT4A, DYRK2,
PSMB10, LOC100170939, PKP3, ANKRD12, FUBP1, PSMD4, DNAH3, ENTPD4, POLD4, RPAP1, ATF4, RASGRF1, AKR7A2, TM4SF1, TBC1D1, HADHA, ULK2, HECA, DYNLL1, DRD1, HBS1L, EP300, RASA1, CUL5, CYTH1,
HTT, GNG5, ETF1, CYP1A2, APOBEC3A, XK, GLRX, CASKIN2, NOP14-AS1, DST, MAPKBP1, CLSTN3, CEP97, CEBPD, AAK1, ACKR4, FBXO24, DGCR6L, PPP1R14D, ZNF589, METTL4, APBB2, C14orf93, SYNGR3, IGSF3,
FRS2, MSX1, CTAGE11P, DUSP22, NPR2, B3GALT1, GAPDH, HNRNPH2, IFNA2, CLN3, CBLL1, SND1-IT1, CHD3, NPHP4, CLASP2, ELP4, FBP2, CGA, ADA

Down-regulated or lower (111):
ABHD2, ACTG1, ADAM22, ADAM5, ADAMTS7, ADAMTS9, ADRB2, AKR1B1, ALOX12, AMACR, AMH, ANXA5, AP1M2, AP4S1, APAF1, ARHGAP26, ARMC8, ASB1, ASTN1, ATP5MJ, ATP6V0A1, AURKA, BACH1, BAD, BDH2,
BHLHE40, BTN3A1, C2CD2, CA4, CACYBP, CALU, CCDC33, CCDC40, CCL18, CD47, CD84, CDC40, CDKL5, CENPC, CHKA, CHPF2, CIAO3, CLDN9, COA1, COL5A1, COLGALT2, DAXX, DCP1A, DCPS, DEGS1,
DHRS2, DICER1, DLEC1, DNAL4, DPYD, DUSP3, EED, EGFR, ELMO1, EML3, EVL, FAM149A, FERMT2, FOLH1, FRAT2, FUBP1, FXYD7, GATA3, GFI1B, GFRA3, GK, GORASP2, GOSR2, GTF2A1, GUCA2B,
GUCY1A2, H2AC8, H2AZ2, HDAC6, HHEX, HLA-DMA, HNRNPAB, HROB, IGF1R, IL1B, IMPG1, ITGB5, JMJD6, KCNJ12, KIF14, KLHL26, LINC01565, LSR, MBD3, NTRK2, PRDX6, PSMC6, PSME2, PTK2B, PTPRJ,
RPN1, RRP8, SH3BP5, STAT5B, TANC2, TFDP1, TIMM17B, TOR1A, TRAM2, XPNPEP2, ZNF821
